Organism: Homo sapiens
Source: Enrichr library LINCS L1000 Chem Pert
Set type: genes differentially expressed after treatment with a drug or compound
Resource: https://clue.io/

Up-regulated or higher (144):
- GRIK1 (glutamate ionotropic receptor kainate type subunit 1)
- TPI1 (triosephosphate isomerase 1)
- PMEPA1 (prostate transmembrane protein, androgen induced 1)
- LOX (lysyl oxidase)
- NREP (neuronal regeneration related protein)
- SYNRG (synergin gamma)
- PRPF18 (pre-mRNA processing factor 18)
- EPS8 (EGFR pathway substrate 8, signaling adaptor)
- PMP22 (peripheral myelin protein 22)
- LAMP2 (lysosome associated membrane protein 2)
- NR0B2 (nuclear receptor subfamily 0 group B member 2)
- SYTL2 (synaptotagmin like 2)
- PRR14 (proline rich 14)
- RREB1 (ras responsive element binding protein 1)
- INTS9 (integrator complex subunit 9)
- OAS1 (2'-5'-oligoadenylate synthetase 1)
- SLCO5A1 (solute carrier organic anion transporter family member 5A1)
- IFI44L (interferon induced protein 44 like)
- ZNF329 (zinc finger protein 329)
- ZNF586 (zinc finger protein 586)
- ZNF79 (zinc finger protein 79)
- LRTM1 (leucine rich repeat transmembrane protein 1)
- ADH5 (alcohol dehydrogenase 5 (class III), chi polypeptide)
- IL27RA (interleukin 27 receptor subunit alpha)
- ERG (ETS transcription factor ERG)
- CCND1 (cyclin D1)
- RNF34 (ring finger protein 34)
- TNK2 (tyrosine kinase non receptor 2)
- KIF18B (kinesin family member 18B)
- ZNF783 (zinc finger protein 783)
- MPZL1 (myelin protein zero like 1)
- PRR5 (proline rich 5)
- ENTREP3 (endosomal transmembrane epsin interactor 3)
- HUNK (hormonally up-regulated Neu-associated kinase)
- PKLR (pyruvate kinase L/R)
- PPP2R5D (protein phosphatase 2 regulatory subunit B'delta)
- KLHL26 (kelch like family member 26)
- CDH3 (cadherin 3)
- KAZALD1 (Kazal type serine peptidase inhibitor domain 1)
- FOXC2 (forkhead box C2)
- PRDM4 (PR/SET domain 4)
- JAK3 (Janus kinase 3)
- CAPRIN1 (cell cycle associated protein 1)
- ZNF787 (zinc finger protein 787)
- TBC1D1 (TBC1 domain family member 1)
- LHX1 (LIM homeobox 1)
- TANK (TRAF family member associated NFKB activator)
- ITGA2B (integrin subunit alpha 2b)
- MACF1 (microtubule actin crosslinking factor 1)
- PLXNB2 (plexin B2)
- NFATC3 (nuclear factor of activated T cells 3)
- NEMP1 (nuclear envelope integral membrane protein 1)
- CTF1 (cardiotrophin 1)
- MSX1 (msh homeobox 1)
- NPEPL1 (aminopeptidase like 1)
- DDX31 (DEAD-box helicase 31)
- LILRB3 (leukocyte immunoglobulin like receptor B3)
- FN1 (fibronectin 1)
- FAM234B (family with sequence similarity 234 member B)
- AP3S2 (adaptor related protein complex 3 subunit sigma 2)
- AOX1 (aldehyde oxidase 1)
- GOLGA2 (golgin A2)
- PBX1 (PBX homeobox 1)
- TGFB2 (transforming growth factor beta 2)
- KIAA0894
- PLCB3 (phospholipase C beta 3)
- KATNA1 (katanin catalytic subunit A1)
- INVS (inversin)
- RELB (RELB proto-oncogene, NF-kB subunit)
- KCNQ2 (potassium voltage-gated channel subfamily Q member 2)
- JAK1 (Janus kinase 1)
- HNF4G (hepatocyte nuclear factor 4 gamma)
- DKFZP434A062 (uncharacterized LOC26102)
- SIGLEC8 (sialic acid binding Ig like lectin 8)
- ANAPC13 (anaphase promoting complex subunit 13)
- NTRK2 (neurotrophic receptor tyrosine kinase 2)
- INE1 (inactivation escape 1)
- SLC19A4P (solute carrier family 19 member 4, pseudogene)
- XK (X-linked Kx blood group antigen, Kell and VPS13A binding protein)
- KIF1B (kinesin family member 1B)
- GAPDH (glyceraldehyde-3-phosphate dehydrogenase)
- NR4A3 (nuclear receptor subfamily 4 group A member 3)
- ZNF10 (zinc finger protein 10)
- AFF1 (ALF transcription elongation factor 1)
- XRCC4 (X-ray repair cross complementing 4)
- BAHCC1 (BAH domain and coiled-coil containing 1)
- IL16 (interleukin 16)
- CALU (calumenin)
- DICER1 (dicer 1, ribonuclease III)
- HSP90B1 (heat shock protein 90 beta family member 1)
- LZTS1 (leucine zipper tumor suppressor 1)
- NR0B1 (nuclear receptor subfamily 0 group B member 1)
- TAF4 (TATA-box binding protein associated factor 4)
- ATF7IP2 (activating transcription factor 7 interacting protein 2)
- HUS1 (HUS1 checkpoint clamp component)
- CSF3R (colony stimulating factor 3 receptor)
- TSFM (Ts translation elongation factor, mitochondrial)
- KIDINS220 (kinase D interacting substrate 220)
- NR4A2 (nuclear receptor subfamily 4 group A member 2)
- AURKA (aurora kinase A)
- CD44 (CD44 molecule (IN blood group))
- ADRA1A (adrenoceptor alpha 1A)
- MPP3 (MAGUK p55 scaffold protein 3)
- HEMK1 (HemK methyltransferase 1, mitochondrial release factors N(5)-glutamine)
- CORO1A (coronin 1A)
- TDRD3 (tudor domain containing 3)
- NUBP2 (NUBP iron-sulfur cluster assembly factor 2, cytosolic)
- POLR2I (RNA polymerase II subunit I)
- IFT122 (intraflagellar transport 122)
- ZNHIT6 (zinc finger HIT-type containing 6)
- NCR1 (natural cytotoxicity triggering receptor 1)
- P2RY2 (purinergic receptor P2Y2)
- PTK2B (protein tyrosine kinase 2 beta)
- RFC5 (replication factor C subunit 5)
- CA4 (carbonic anhydrase 4)
- NQO2 (N-ribosyldihydronicotinamide:quinone dehydrogenase 2)
- KHDRBS1 (KH RNA binding domain containing, signal transduction associated 1)
- NPBWR2 (neuropeptides B and W receptor 2)
- AP1S1 (adaptor related protein complex 1 subunit sigma 1)
- NRIP3 (nuclear receptor interacting protein 3)
- KIAA0319L (KIAA0319 like)
- MRPL15 (mitochondrial ribosomal protein L15)
- CPNE6 (copine 6)
- REEP4 (receptor accessory protein 4)
- ARL6IP1 (ARL6 interacting reticulophagy regulator 1)
- ITPK1 (inositol-tetrakisphosphate 1-kinase)
- C5 (complement C5)
- ZNHIT3 (zinc finger HIT-type containing 3)
- HDAC6 (histone deacetylase 6)
- DEFB1 (defensin beta 1)
- FBXO9 (F-box protein 9)
- PTMA (prothymosin alpha)
- ACTL7A (actin like 7A)
- ATP6V0A1 (ATPase H+ transporting V0 subunit a1)
- KIAA0319 (KIAA0319)
- AAGAB (alpha and gamma adaptin binding protein)
- AGRN (agrin)
- DPF2 (double PHD fingers 2)
- ZNF148 (zinc finger protein 148)
- ADAMTS7 (ADAM metallopeptidase with thrombospondin type 1 motif 7)
- ECPAS (Ecm29 proteasome adaptor and scaffold)
- PHGDH (phosphoglycerate dehydrogenase)
- MELK (maternal embryonic leucine zipper kinase)
- RPA1 (replication protein A1)

Down-regulated or lower (51):
- APOC4 (apolipoprotein C4)
- GPR18 (G protein-coupled receptor 18)
- CPS1-IT1 (CPS1 intronic transcript 1)
- CLINT1 (clathrin interactor 1)
- CSH1 (chorionic somatomammotropin hormone 1)
- GRK3 (G protein-coupled receptor kinase 3)
- BLMH (bleomycin hydrolase)
- EVA1B (eva-1 homolog B)
- CPNE6 (copine 6)
- CREM (cAMP responsive element modulator)
- AIMP2 (aminoacyl tRNA synthetase complex interacting multifunctional protein 2)
- AFM (afamin)
- IPO13 (importin 13)
- FKBP4 (FKBP prolyl isomerase 4)
- RAI14 (retinoic acid induced 14)
- HFE (homeostatic iron regulator)
- GNL3L (G protein nucleolar 3 like)
- ABHD3 (abhydrolase domain containing 3, phospholipase)
- MBNL1 (muscleblind like splicing regulator 1)
- ABCG1 (ATP binding cassette subfamily G member 1)
- EGFR (epidermal growth factor receptor)
- FTSJ1 (FtsJ RNA 2'-O-methyltransferase 1)
- CALM1 (calmodulin 1)
- REX1BD (required for excision 1-B domain containing)
- AKAP10 (A-kinase anchoring protein 10)
- LYRM1 (LYR motif containing 1)
- KIT (KIT proto-oncogene, receptor tyrosine kinase)
- HROB (homologous recombination factor with OB-fold)
- JMJD6 (jumonji domain containing 6, arginine demethylase and lysine hydroxylase)
- HEBP1 (heme binding protein 1)
- GNS (glucosamine (N-acetyl)-6-sulfatase)
- DPY19L2P2 (DPY19L2 pseudogene 2)
- CHI3L1 (chitinase 3 like 1)
- HADHB (hydroxyacyl-CoA dehydrogenase trifunctional multienzyme complex subunit beta)
- TMEM109 (transmembrane protein 109)
- CACNB1 (calcium voltage-gated channel auxiliary subunit beta 1)
- CRYZ (crystallin zeta)
- PHKG2 (phosphorylase kinase catalytic subunit gamma 2)
- DYNLL1 (dynein light chain LC8-type 1)
- CEP83 (centrosomal protein 83)
- DNPH1 (2'-deoxynucleoside 5'-phosphate N-hydrolase 1)
- COPB2 (coat protein complex I subunit beta 2)
- CNTNAP1 (contactin associated protein 1)
- ALDH3B1 (aldehyde dehydrogenase 3 family member B1)
- PLEKHJ1 (pleckstrin homology domain containing J1)
- DRD1 (dopamine receptor D1)
- ASAP3 (ArfGAP with SH3 domain, ankyrin repeat and PH domain 3)
- RPN1 (ribophorin I)
- RAP1GAP (RAP1 GTPase activating protein)
- DLK2 (delta like non-canonical Notch ligand 2)
- TNFRSF4 (TNF receptor superfamily member 4)

Set: CPC014 HA1E 6H-BRD-A59145032-10.0
